# Immunosurveillance Atypical Iecs Apkc GSE109286 2

Organism: Mus musculus
Source: Enrichr library RNAseq Automatic GEO Signatures Mouse
Set type: genes differentially expressed between conditions of a GEO RNA-seq study

Up-regulated or higher (250):
1500009L16Rik 3110053B16Rik 5730507C01Rik Aacs Abcc4 Acaca Acot7 Adcy4 Adgrl2 Aim2 Akr1b8 Akr1c13 Akr1c19 Aldh7a1 Anxa3 Anxa5 Apba2 Apobec2 Arhgap44 Arl5c Arnt2 Ass1 Atg9b Aunip Bglap3
Birc5 Blnk Bmp6 Btbd19 Ca9 Capg Capn2 Capn5 Ccdc3 Ccdc86 Ccne1 Cd44 Cd9 Cdc25b Cdca8 Ces1f Chst4 Ckb Clcn1 Cldn2 Clmp Clu Cnn2 Cotl1 Crlf2
Csrp1 Cxcl16 Cyp51 D830039M14Rik Ddah1 Ddx39a Dmpk Dpysl3 Dusp3 Dusp4 Dusp9 Dynll1 Ecscr Eif4e3 Emp2 Endod1 Epop Erc2 Erfe Etv4 Fads3 Fasn Fdft1 Fdps Fetub
Ffar4 Fgfr4 Flna Foxa1 Fxyd3 Gch1 Gcnt1 Gm10163 Gm10330 Gm12424 Gm12892 Gm14137 Gm14892 Gm19680 Gm20472 Gm9285 Gmds Gpat4 Gramd2a Grhl1 Grhl3 Grwd1 Gsta1 Gsta2 Gsta3
Gsta4 Gsta5 Gusb Hebp2 Hoxa3 Hoxa5 Hoxb9 Hunk Idi1 Ifitm3 Igf2bp3 Igfbp4 Il1rn Il3ra Inf2 Insig1 Itih5 Kcnk6 Khdc1a Kpna2 Krt19 Krt7 Krt87 Lamb3 Ldlr
Lmna Lpcat1 Lpo Lrfn4 Lrp8 Lss Ly6a Ly6d Lypd8l Macc1 Magi2 Mapk11 Matn2 Mboat1 Lpcat4 Mfsd2a Mid1ip1 Mif Mmp14 Mpzl3 Mrps6 Mt1 Mt2 Mvd Mvk
Mybl2 Myef2 Myl7 Nap1l1 Nectin4 Nes Niban2 Nipal2 Nkain1 Nox1 Nsdhl Nt5c2 Nt5dc3 Nup93 Oxct1 Paqr8 Parp3 Pcsk9 Pdlim7 Pdx1 Pex5l Pfkl Pgap1 Phgdh Phlda2
Pik3r3 Pir Plat Plp2 Pmvk Ppfibp1 Ppl Prc1 Prkaa2 Prrg4 Prss16 Prss32 Prss8 Psat1 Pycr2 R3hdml Rab15 Rangap1 Rbms1 Rbpms Rflnb Ripk3 Ripply1 Rnf157 Rrp9
Rsu1 Rtn4 Ruvbl1 S100a11 S100a6 Sack1e Scd1 Scd2 Scmh1 Sdc1 Sema3e Sh3bp4 Sh3pxd2b Shmt2 Sigmar1 Slc13a1 Slc45a3 Acat2 Sqle Srm Steap1 Stpg1 Tacstd2 Tcaf1 Tead2
Tgfbr2 Thbs1 Tlcd3a Tlr4 Tmem184c Tmem266 Tmsb10 Tnf Tnfrsf8 Tpm4 Trim35 Trip6 Trmt61a Tspan1 Ttc39a Tubb2b Tubb5 Uba52rt Unc13d Vstm2l Wdpcp Wfdc18 Xkr4 Rad51 Ywhag

Down-regulated or lower (250):
2610021A01Rik, Abat, Abca3, Acvr1c, Adcy5, Adgrg2, Adra2a, Agt, AI464131, Aldh18a1, Alox5, Amotl2, Ang4, Dao, Apol10a, Apol10b, Apol11b, Arid3a, Arsg, Atp6v0e2, Atxn7l2, Avil, AY761184, Basp1, Bmp1,
Bmp3, Bmp7, Bmx, C1qtnf1, Ca7, Cacnb4, Camk2n1, Capn13, Ccbe1, Ccdc198, Ccl24, Cd300lf, Cd83, Ceacam10, Cfh, Cgnl1, CH25-588N10.2, Cish, Clic6, Clps, Cndp1, Cnnm2, Copz2, Coq8a, Crym,
Csf2, Cux1, Cyp17a1, Cyp2c66, Cyp3a44, Cyp3a59, Dab1, Dclk1, Dclk3, Defa-ps1, Defa-ps18, Defa-ps6, Defa17, Defa20, Defa21, Defa22, Defa23, Defa24, Defa26, Defa28, Defa29, Defa3, Defa30, Defa31, Defa32,
Defa33, Defa34, Defa35, Defa36, Defa37, Defa38, Defa40, Defa41, Defa43, Defa5, Deptor, Dmxl2, Dpf3, Echdc3, Edaradd, Ero1b, Esrrg, Fam107b, Fam3c, Fhl1, Flrt3, Foxo6, Fras1, Fzd1, Gal3st2,
Gbe1, Gm15429, Gng11, Gper1, Gprc5c, Gsdmc2, Gsdmc3, Gsdmc4, Gsdmcl2, Gstm2, Gvin-ps3, Gvin-ps5, Gvin1, Gvin5, H1f10, Habp2, Hapln4, Hck, Hemgn, Hpd, Hpgds, Hsd3b7, Dap, Igf2, Ighm,
Inpp5d, Irag2, Itln1, Iyd, Kctd12, Kctd15, Kit, Klhl24, Klk1, Krabd3, Lama3, Lect2, Lgr5, Lrp12, Lrrc61, Lrrn1, Ltc4s, Lyz1, Macrod1, Marveld1, Meis3, Mepce, Mgll, Mptx2, Mxra7,
Napb, Napsa, Nat14, Nceh1, Nebl, Nkd1, Nkx1-2, Nmnat3, Npl, Nr2e3, Nrgn, Nrn1, Nt5e, Oat, Olfm4, Osgin1, Pcyt1a, Pdcd4, Pde11a, Pde3b, Pde8a, Pdia2, Pdk4, Pdzd2, Peli2,
Phldb1, Pik3cg, Pik3r1, Pik3r5, Pipox, Plcb2, Plek, Pm20d1, Pou2af3, Pou2f3, Ppargc1a, Ppp4r4, Prelp, Prlr, Prr5l, Ptgs1, Pyroxd2, Rap1gap2, Ric3, Rnf130, Rnf208, Ros1, Rps23rg1, Rps4l, Rtl8a,
Rtl8b, Sco2, Sdc2, Septin4, Septin6, Serpina1f, Sfrp5, Sh2d6, Sh2d7, Shank2, Shisa7, Slc14a1, Slc16a12, Slc1a1, Slc22a13b, Slc25a23, Slc2a8, Slc4a5, Sowahd, Spib, St3gal1, Stat4, Steap3, Strip2, Sucnr1,
Sypl2, Tcea3, Tceal8, Tent5c, Tfdp2, Tfpi, Tgfbi, Tmem151a, Tmem229a, Tmem252, Tmem64, Tmem86b, Tmt1b, Trdc, Treml2, Trim44, Tymp, Vav1, Vsig2, Vwce, Zfp467, Zfp667, Zfp677, Zhx1, Zmat4

Study: GSE109286
